Organism: Homo sapiens
Source: Harmonizome dataset Carcinogenome Chemical Perturbation Carcinogenicity Signatures
Set type: small molecule perturbation
Association: gene-small molecule perturbation associations by differential expression of gene following small molecule perturbation
Measurement: gene expression by L1000 assay

Increased expression (33):
- MAP7 (microtubule associated protein 7)
- TREM1 (triggering receptor expressed on myeloid cells 1)
- ADGRE5 (adhesion G protein-coupled receptor E5)
- ABCC5 (ATP binding cassette subfamily C member 5)
- NR1H2 (nuclear receptor subfamily 1 group H member 2)
- DHX29 (DExH-box helicase 29)
- PPARG (peroxisome proliferator activated receptor gamma)
- CHMP6 (charged multivesicular body protein 6)
- GATA3 (GATA binding protein 3)
- HMOX1 (heme oxygenase 1)
- GSTZ1 (glutathione S-transferase zeta 1)
- NR3C1 (nuclear receptor subfamily 3 group C member 1)
- KLHL9 (kelch like family member 9)
- CSK (C-terminal Src kinase)
- EVL (Enah/Vasp-like)
- IKZF1 (IKAROS family zinc finger 1)
- HERC6 (HECT and RLD domain containing E3 ubiquitin protein ligase family member 6)
- HLA-DMA (major histocompatibility complex, class II, DM alpha)
- BACE2 (beta-secretase 2)
- ZNF589 (zinc finger protein 589)
- TBP (TATA-box binding protein)
- TIMM22 (translocase of inner mitochondrial membrane 22)
- HSPA8 (heat shock protein family A (Hsp70) member 8)
- CD40 (CD40 molecule)
- PARP2 (poly(ADP-ribose) polymerase 2)
- TXNRD1 (thioredoxin reductase 1)
- MAMLD1 (mastermind like domain containing 1)
- TNIP1 (TNFAIP3 interacting protein 1)
- DIPK1A (divergent protein kinase domain 1A)
- FZD7 (frizzled class receptor 7)
- COQ3 (coenzyme Q3, methyltransferase)
- SNAP25 (synaptosome associated protein 25)
- NUDT9 (nudix hydrolase 9)

Decreased expression (31):
FAIM, GNAS, ST6GALNAC2, NUP85, TM9SF3, TARBP1, COG2, OXA1L, FGFR4, DDX3Y, DNAJA3, NRIP1, ABL1, VDAC1, TLE1, FASTKD5, CD320, SLC35F2, CHIC2, CNDP2, IARS2, RALA, PPP2R3C, CCDC86, CCNB2,
ABCF3, ATP5PD, ADRM1, LLGL2, NT5DC2, MRPL58

Gene set: CRCGN010_HEPG2_24H:G09
phenyl-b-naphthylamine 9.95 um perturbation at 24 h in HEPG2 (Carcinogenome)
